Gene list: GSE197532,GSE197533 0 V 1 GEMCITABINE HUMAN
Species: Homo sapiens
Database: Enrichr library RummaGEO DrugPerturbations 2025
Study: GSE197532, GSE197533
Set type: genes differentially expressed after treatment with a drug or compound
Resource: https://rummageo.com/

Up-regulated or higher (181):
RPF2, CARM1, NR2F1, DUSP6, TM4SF19, PABPC4, TMEM38A, KCNK7, MPRIP, MVP, RUVBL1, SYNGR2, EGR1, CCDC3, LDHA, CCDC124, PRMT5, BCAT2, JUND, RPL5, SURF2, NME1, RPS19, EIF3I, RPL18,
POLGARF, DUSP5, NFKB1, SRSF2, SLC35A4, CCNE1, KIF1C, NOCT, AGPAT1, TCTA, MTG2, RAET1E, KLF2, SERTAD1, TSG101, PIM3, GDF15, UBE2E3, PDE9A, TERF2IP, GET4, CAMSAP1, ZNRD2, RPS14, POLR3E,
BCS1L, PIP5K1A, EBNA1BP2, GPAT2, ADISSP, CERS1, MYC, SLC2A3, CSNK1E, ATP2C1, CADPS, COPS7A, NGRN, C1QBP, ZNF787, NAB2, KCTD10, FAM86B1, ARL2, IDH3B, JUN, WSB2, SURF1, P4HTM, PPAN-P2RY11,
DRG2, MAP3K14, INTS5, TTI2, NANOS1, VDAC2, IGF1R, NDUFAF4, PCDH10, ATG4D, CLIC5, PEG10, SRXN1, RAB7A, PPIF, FBXL15, PFKM, BYSL, SPANXN3, CCNH, DAB2, TNFAIP1, MAST3, JAG1, SLC25A3,
GDF11, SRI, TOP1, ST6GALNAC6, SLC2A1, SLC25A21, POLR2C, ATP6V0E2, PCGF1, MANEAL, ARMC6, CIAO3, MMP25, TGFBR3L, PHB1, SNRPN, BUD23, PGK1, SDSL, GFOD2, ANKRD1, LYPLA2, PPP1R3F, TNFSF9, MAT2A,
SMPDL3B, C19orf84, OGFOD1, YRDC, SDC4, ATP5F1B, DIMT1, WDR18, CYP26B1, AKAP12, DDX49, ATAD3B, WIZ, MSX1, KCTD5, DESI2, RPIA, CHI3L1, MIPEP, CSRNP1, HAS3, DUS1L, PLSCR3, RGS2, SQSTM1,
AEN, VEGFB, ABI2, SLC6A7, FAM174C, SCAND1, EPHA2, CXCL16, NAV3, OASL, RNF227, SIRPA, METTL5, MYBPH, TRMT61A, MLF2, TAGLN, CYSTM1, PPARGC1B, NOL6, PPP3CA, WDR3, PPP2R1A, GMDS, ENTREP2,
NDUFS2, LRATD1, PAQR5, AKIRIN1, RRAGA, AP1S1

Down-regulated or lower (217):
AAK1, ACSL3, ACSS1, ACSS2, ADARB1, ADM2, ALDH1L2, ALDH7A1, ANKRD36, ANO8, APOBEC3B, APOC1, APOL6, ARHGAP32, ASB9, ASNS, ATP8B2, ATXN1L, BAHCC1, BDKRB2, BHLHE40, BTNL9, C1orf21, C1QTNF1, C3orf62,
C5, CADM1, CCDC134, CCDC27, CCNYL1, CD177, CD276, CD38, CDKN3, CDS2, CEBPG, CEP131, CFHR3, CGB2, CLSPN, COXFA4L2, CREB3L2, CXXC5, CYP51A1, CYS1, DAPK2, DDIT4, DERL2, DHDDS, DMAC2L,
DNAJC9, DSC3, DSPP, DYM, EFCAB14, EHMT1, EIF2AK3, EIF4EBP1, ELF3, ELOVL6, EMP2, EPHA5, EPHB3, ERBB3, ERLIN1, ESPL1, ESYT2, FAM114A1, FANCI, FBH1, FNBP4, FUS, GALE, GOLPH3L, GPR161,
GPT2, GRAP2, GSK3B, GSTM2, GTF2H3, GTSE1, GTSF1, GVQW3, HERPUD1, HJURP, HMGB1, HMGB2, HR, IDH2, IGSF3, ING4, INSIG1, INTS7, IQGAP3, KCNH8, KIF4B, KIFC1, KMT2A, KMT2E, KRT1,
LHFPL1, LHFPL2, LLGL1, LPIN1, LRP8, LRRC4, MAPRE1, MASTL, MEGF6, MELK, MKI67, MMP14, MORF4L2, MPC2, MSI2, MTHFD2, MTM1, MUC5AC, MYCL, MYO5C, NCOR1, NECAB1, NFYB, NIBAN1, NOXA1,
NPIPB4, NPNT, OAS3, OGT, OSBP, OTOF, PCBD2, PCK1, PCK2, PCSK9, PDPK1, PIK3C2B, PLAAT3, PLB1, PLCG1, PPA2, PRR15L, PSAPL1, PSAT1, PSMA4, PTGES3, PTK7, PTPRJ, QRFPR, RACGAP1,
RBFOX2, RGS3, RHOU, RMI2, RNF145, RNLS, RRM2, RSPH3, S100A6, SACK1D, SCD, SCNN1A, SEC24D, SEMA3B, SEMA4B, SEMA4F, SERINC5, SERPINB1, SERPINF2, SFXN5, SHCBP1, SHH, SIK2, SKA3, SLC10A2,
SLC14A2, SLC1A5, SLC22A23, SLC22A5, SLC35E2B, SLC46A3, SLC7A7, SMIM14, SNRPE, SOAT2, SP6, SPTLC2, SQLE, SREBF1, SWAP70, SYT8, TACC1, TAGLN2, TANC1, TAS2R3, TESK2, TFF1, TINAGL1, TMEM14C, TMSB4X,
TNFSF15, TRIB3, TSC22D3, TSPAN12, TUBA1A, UBQLNL, UNC45A, VANGL1, WBP1L, WEE1, WSB1, XBP1, ZBTB7C, ZC3H6, ZNF440, ZNF445, ZNF484
